Gene set: BRD-K69659917
Species: Homo sapiens
Database: Harmonizome dataset LINCS L1000 CMAP Chemical Perturbation Consensus Signatures
Set type: small molecule perturbation
Association: gene-small molecule associations by differential expression of gene following small molecule perturbation
Measurement: gene expression by L1000 assay

Increased expression (347):
TMCO1, ESM1, UNC13B, DIRAS3, KCNG2, UXS1, EMC1, S1PR2, PVR, GABRA3, SLC7A2, SSTR5, MYO6, TRO, FBRS, POU3F4, SEMA3D, SLC18A3, ABCA3, SAE1, GYPE, TOP2A, PCYOX1, TIMELESS, GNL1,
GTF2E2, TONSL, CLPB, VCX2, NIPAL3, MMP16, LASP1, BMP6, FOSB, PRAMEF10, CDS2, WSCD1, ICAM4, TNFSF18, ZNF155, IRGC, CAVIN2, KRT15, CACNA2D2, CTAG2, MTHFD2, PELP1, ACHE, HMGCL, ZBTB7C,
TP53TG5, NTN3, PYCR1, CCDC106, YBX2, PARP1, GDI2, GDF11, GRIA4, KLHL36, SLFN12, MAGED2, BCL7B, ERP29, CHIA, ALDH3A2, RABGGTA, THOC1, KMT2D, HBQ1, CEP104, SEMA6B, ZNF442, THRA, ALDH9A1,
RGS3, SHROOM2, ARHGAP21, BPGM, PCYOX1L, VPS33A, ARAF, GPR32, ERAL1, GLP1R, ABCB11, H2BC11, ADGRB1, TYMS, SLC22A17, VSX1, CBARP, TCEAL4, LSAMP, ABCF3, KRTAP1-1, DSPP, ZPR1, CRTAC1, S100A5,
PSEN2, MMRN2, MBIP, ANKRD55, IRX5, PDE7B, ADRB1, RBM17, NEU2, ATPAF2, TAOK2, SRPRB, SLC16A8, CADM4, ARHGAP22, PTPN6, ARSJ, B3GALT2, HDAC1, SELE, PCGF2, FKBPL, GYPA, KCNH1, YES1,
BLVRB, GYPB, GTF2A1, CCDC181, PRKAA2, CCNK, AHSP, UBA7, CPSF4, PIK3CB, NACA2, PHTF1, SCN9A, BTBD7, ATP6V0E1, SLC14A1, ARG2, SUPT16H, FANCA, NKX2-8, TRIAP1, ETNK2, EXTL1, JAG2, CMTR1,
RBM22, HCRT, USP11, MEA1, SLC26A1, KSR1, SDF2, GLDC, PGLYRP1, FGF8, GP1BB, RHD, ANKRD53, SORL1, CEACAM21, CHRNA4, TSLIG3A, AP1G1, TNFRSF1B, GLRX5, ITGAL, SLCO4C1, UNC13A, DDX25, P2RX3,
TP53BP1, RAB27B, KRT3, CDH15, MAPK8IP1, EIF4G1, TMEM9B, PCDH1, SNPH, GPR45, GPR37L1, POMT1, IFT140, LMTK2, CTCF, TACR1, IGLL1, ZNF460, SLC35F5, PPFIBP1, MLEC, SMG7-AS1, CHERP, MTMR10, MBL1P,
CDC25B, A4GALT, ERMP1, ARHGEF26, SF3B2, SIX5, DNAJC8, CHMP7, NLGN1, TRA2B, ABCB9, PRKN, SLCO5A1, TSPAN12, USP48, MIA2, ASCC2, ADRB2, B3GALNT1, LRPPRC, CD7, SLC4A1AP, BST2, NIN, PSMC4,
KCNQ4, PAPSS2, PIGK, ZNF204P, SLC26A4, HES2, NMUR1, EXOSC1, SOCS3, CNPY3, ST3GAL1, AGER, HOXA6, P2RY13, TOP3B, TYK2, GALNT10, CCDC70, PECR, PTPN1, PSME2, CGREF1, BMS1, USP39, GRIK4,
YME1L1, ZSCAN9, NFIX, HNRNPH3, KLHL1, TLL2, KDM4D, KLK3, TECTA, TLX2, SPAG5, GCDH, EI24, ADGRL4, PADI4, TRMT5, LEPROTL1, IQCC, SLC25A3, BTN3A3, IRGQ, MRM1, CISD1, KAZALD1, RBM42,
CDK12, C5orf15, LIG1, DDX39A, ASCL1, DDX24, KCNMA1, GRIK2, G6PC3, STEAP1B, MLF1, HEATR6, TEX13A, CDIP1, PLOD3, LUZP1, LAPTM4B, NBAS, AKAP4, PA2G4, BMX, ANKRD27, BPNT1, CASC3, HNRNPU,
LOC730101, HBZ, BCAT2, LPAL2, ELOA, TAF11, CDC23, SORT1, SUOX, TRIM28, CSPG4, HCN2, APEX2, TAF7L, C22orf31, CC2D1A, NPVF, MLLT1, GOT2, FOXRED2, WDR37, LEPR, ZDHHC14, XRCC3, ALAS2,
FOXE1, FBXO7, SLC1A5, TBCC, ESYT1, CDH16, TEX28, CYP2W1, HEXB, HBD, CACFD1, GSR, TBC1D13, GREM2, VAMP3, TAAR5, CSF1, PHOX2A, HSD17B10, MED20, VDAC3, PRLR

Decreased expression (234):
ARAP2, NIT1, LAD1, CEBPB, SIRPA, PDLIM5, HAND2-AS1, CALML4, GREB1L, EOLA2-DT, HRH3, ZNF652, TM4SF4, HPGD, IVL, MAGI1, REL, FMOD, PPP1R12B, MFAP5, ASPN, ZKSCAN7, RPL13, KRT2, TGFBI,
DAPK1, ANKRD28, TRIM66, CCDC30, CAPN6, ZKSCAN1, PTPRO, NDUFB4, ZSWIM1, GSTA3, NOP53, ACVR2B-AS1, ARSF, SERPINI2, RALGPS2, CSF1R, MS4A6A, GRM3, FGB, GPR12, MC4R, NCK2, PRELP, CTLA4, GLRX,
SLCO4A1, NIPBL, SCAND2P, SLCO2B1, GAS1, RPL13P5, TMEM63A, ATP5PF, CD84, GREM1, DSG1, LINC01260, CYP2C9, ING4, FN1, IFNA14, HSPB7, ADH1B, APOC1, FHL1, RASA4, TSPAN6, KRT1, FCER1A, USP25,
TXNL4B, TTC22, HTR2B, POLR1HASP, FA2H, SPINT3, UCKL1, ARPP19, FIS1, CLDN15, CA6, THBS2, PDE4C, RPS8, RELN, CEP41, SLC7A7, SPINK1, ZFR, DAPP1, RPL24, OGG1, SERPINB5, FPR3, ZNF532,
OLAH, NCF2, PRSS3, OR7C2, AKR1C1, FGA, CHST5, HSPB6, ZNF189, TTYH1, NKAPD1, MYRF, AADAC, ABHD18, HERC3, C11orf71, HOPX, OSBPL2, RUBCNL, CRISP1, MYO1E, RAB32, GDF9, DYM, CYP2C18,
MPC2, NRL, DIP2A, GUSBP3, PRIM1, CDSN, KYNU, OLR1, ADAM8, CCSER2, CCL11, VIP, CHST4, SLC7A9, RPS16, RPLP2, N4BP2L1, SMPD3, HLA-DRB1, PDE4DIP, CA5B, POLE2, MAS1, NEIL3, APOB,
REV3L, MMP2, HTR4, DCLK2, FGF1, SLC1A3, SLCO1A2, DNAAF1, KRT9, ZNF264, NHERF4, DCK, LINC00339, ANXA5, IFNA10, CCZ1B, CCDC177, GRM2, ZBTB24, POPDC2, CD55, SMO, MBTD1, CASP8, PCDHB1,
BNC2, BCL2L14, NUP62CL, PLXNC1, SEC61G, IFNA21, OGFR, COL15A1, CCR1, ZBTB25, AKR1B10, KCNJ8, ADPRH, FRMD4B, XYLB, CYLC1, BACH1, GRM6, RACK1, PTPRR, TRMT2B, PRELID3A, EPM2A, AGFG2, SLC16A10,
SEMA4G, AKR1C2, ANK2, FGD6, CXCL12, H1-0, TTC21B, ADAMDEC1, GRIN2C, DENND6B, DNAJC15, ANXA10, PLN, HSPA6, PCDHGA10, SERPINF1, CSRNP3, GNA14, CEP170, SH3GL3, LIAS, TYROBP, PCNX2, TAS2R4, C1S,
CEP152, TAAR2, LAIR1, MAPK10, MEX3D, HIGD1A, CEL, CD180, ABCA2
